Gene list: Tofacitinib_HS-578T
Species: Homo sapiens
Database: Harmonizome dataset Tahoe Therapeutics Tahoe 100M Perturbation Atlas
Description: Tofacitinib perturbation in HS-578T cell line (Tahoe Therapeutics)
Set type: drug perturbation
Association: gene-drug perturbation associations by differential expression of gene following drug perturbation
Measurement: gene expression by RNA-seq

Increased expression (100):
PABPC1, SPARC, CADM1, KCNMA1, SPOCK1, COPA, UBR5, NALF1, SLC4A7, ADAM9, VCL, ATP13A3, MBNL1, HDAC9, EGFR, CYB5R3, TSC22D2, RBFOX2, CALD1, QKI, PCBP2, PDLIM5, EPS8, COL8A1, ZCCHC7,
RNF145, GOLGA4, NFAT5, TFG, TTC3, FNIP1, DSTN, ZFAND3, KMT2C, HMCN1, MYADM, ENO2, ITGAV, RBM39, EPHB1, WASF2, EEF2, WAC, TRA2A, GLS2, BBX, HELZ, SPAG9, HMGA2, CAMTA1,
COG6, LOX, AKAP9, GARS1, RICTOR, PSME4, UBA6, PTPN14, SETD5, KLF12, SPDYA, AKT3, NBAS, EDIL3, HNRNPR, PFN1, PPP1R12A, FMNL2, SRSF3, ARIH1, RBPJ, JMJD1C, SLC7A11, SF3B1, CCNL1,
DST, CAV1, HYOU1, ITCH, NFIX, PDE8A, NEK10, TBC1D8, FNBP4, MYOF, SMC4, SFPQ, FXR1, TNPO1, PRR16, MON2, WSB1, PCM1, CTNNA1, PTK2, ZNF638, SLC2A1, APAF1, PHLDA1, OSBPL9

Decreased expression (100):
FN1, MT2A, HSPA5, GAPDH, CD44, CXCL8, PLOD2, SERPINE1, STC1, LOXL2, STAT1, EXT1, PARP14, HSP90B1, TM4SF1, ITGA2, IGFBP7, CALR, NKAIN3, TMSB10, OSMR, ENO1, TGFBI, LGALS1, RIGI,
ERRFI1, IER3, COL6A3, IFI6, DPYD, VIM, HLA-B, IGFBP3, TMSB4X, COL1A1, SERPINE2, INHBA, AHNAK, COL1A2, MTSS1, APP, ST3GAL1, NAMPT, SAMD9, TPT1, GFPT2, IL6, RPS8, B2M, SLC5A3,
COL3A1, HAS2, MYH9, MT1X, S100A9, TIMP1, IL6ST, RPS2, ELL2, CANX, LIMS1, TIMP3, PALM2AKAP2, CTSB, COL5A1, PLSCR1, CDH13, SLC39A14, P4HA2, RND3, RPL12, YWHAZ, RRBP1, EIF2AK2, HIF1A,
NT5E, MX2, TMEM158, IFI16, HSPA8, RPL30, LTBP1, PLEC, CAVIN1, SOD2, NR3C1, SP100, ALCAM, TPM4, PTGS2, NFKBIZ, S100A10, NAV1, EIF1, RPL34, IFIT3, RPS3, DUSP6, LRRFIP1, RPL26
